Organism: Homo sapiens
Source: Enrichr library Diabetes Perturbations GEO 2022
Set type: genes differentially expressed in disease samples or models against controls
Resource: https://appyters.maayanlab.cloud/#/Gene_Expression_T2D_Signatures

Down-regulated or lower (157):
ABCA6, ACCSL, ACOT1, ACOT11, ACOT4, ACOX2, ACSM3, ADCY10, ADPRHL1, ADTRP, AHSG, ALDOB, AMBP, APELA, APOA1, APOB, APOC3, APOH, APOO, AQP5, ASGR1, ASPG, ATG9B, ATP1A3, ATP1A4,
ATP4B, ATP6V1B1, ATP6V1C2, AWAT2, AZGP1, B3GALT1, BCL2L10, BTN1A1, CADPS2, CALCA, CALML3, CAPN9, CCNB1IP1, CD164L2, CDHR3, CEP85L, CIDEB, CLDN4, COX7A1, CSN3, CST6, CYP2R1, DCT, DDI2, DDO,
DIO2, DRD1, DSP, DUSP18, ELANE, ELF5, ELMOD1, ELOVL3, ELOVL6, ERBB4, FABP3, FBXO47, FGB, FGG, GABRD, GC, GCK, GCNT7, GK, GPRIN3, GPX8, HEBP2, HEPHL1, HIPK2, HSD11B2,
HSD17B14, IMMP2L, KLK13, KNG1, KRT14, KRT15, KRT19, KRT28, KRT5, LCN2, LCOR, LMBRD2, LMX1B, LNPEP, LTF, LY6G6C, MAB21L2, MASP1, MC3R, MC5R, MORN5, MYL3, NAT1, NCAM2, NIPAL2,
NPFFR1, NRTN, OXTR, PANK1, PCLO, PDPR, PDZK1IP1, PHOSPHO1, PHYHIP, PLCB1, PLD6, PLG, PNPLA5, PPARA, PPARGC1B, PPP1R3G, PRLR, PROC, PRR15L, PRSS8, PTAR1, PTGER3, PTPRN2, PZP, RAB6B,
RAB9B, RIPK4, SAMD12, SCNN1B, SEC14L4, SERPINA6, SERPINB5, SGCG, SHISA6, SLC15A5, SLC27A2, SLC2A5, SLC4A4, SPATA17, SPATA3, SPINK5, SPTLC3, TAF9, TEKT1, TFAP2C, TINAG, TMEM184A, TMPRSS2, TPD52L1, TRIM29,
TRIM9, UCP1, UNC5A, UPRT, WFDC2, ZBED6, ZYG11A

Gene set: GSE120429 D316ATrans ChowDiet Mm SubcutWAT
Study: GSE120429
